Organism: Homo sapiens
Source: CM4AI KOLF21J CRISPRi Gene Perturbation Atlas, Harmonizome

Up-regulated genes (275):
GABPA, SPEM2, GASK1B, SULT6B1, CYP4Z1, SPP2, MEF2B, ALG3, DOK7, NLRC5, IQCC, GBX2, PTGS2, PSD2, DLK1, CLMN, TREML2, BRDT, GJB6, KCNT1, SPHKAP, TMEM176B, DYNAP, PNLDC1, MMP16,
PRMT5, ALDH8A1, EPB42, WFDC6, LRBA, DNAJC5G, OR2V2, FYB2, TUBA3D, KLHL31, FGR, CYBB, ACVR1C, RPAP2, WDFY4, GPR107, NANOS2, L3HYPDH, SEC22A, DUOXA1, WFDC8, C11orf86, KCNK2, PRKCZ, MYH7B,
CX3CR1, MEPE, CYLC1, DMRTB1, LECT2, FBXL3, BMP3, LRRD1, LST1, EFCC1, TMEM132C, ATF3, ELL3, CCL27, FAM107A, PFN4, RNF183, FBXL18, TIGIT, FNDC11, PNMA6A, KCNA6, ISOC2, ABCG8, CLCA1,
SUCLG1, GNS, CIBAR2, ANXA13, SH2D6, KCNA7, SEPTIN12, DEFB131B, SIMC1, CD274, CORIN, SCG2, TMEM82, HBA2, PTGR1, TMPRSS12, ANKRD30B, HSD3B2, DDX23, SLC22A23, PCGF6, DKC1, GRM6, PRDM7, TCN1,
GYPB, FAM216B, SAMD5, TPTE2, ABO, TWIST1, MAT2B, ASB17, RERGL, PDIA2, CLIP4, DNAJB13, CFAP99, MYH1, PLA2G5, SLC15A5, PAX8, CD163, ASZ1, LOC124906010, RPEL1, PYGM, TLCD2, BRINP2, SEPTIN14,
LMO2, OR2B6, FPR2, FGL1, PNMA6F, HIGD2B, ADGB, GRXCR1, LDHAL6A, TAS2R46, PNPLA1, GOLGA8R, MIMS1, NCF1, KLHDC7B, TCF21, GPR6, SYT5, NLRP9, CLCA2, TNFSF4, GABRQ, DPM1, KIF19, ABCG5,
R3HDML, MGP, LARGE1, GIPC3, PHF24, SLC16A3, WDR93, MIOX, MTX1, PXT1, NOS1AP, SETD1B, KDR, ERP27, ISL2, MPP4, OR2A5, ENKUR, ZFYVE26, AVP, UBXN2B, C3orf80, MNX1, CPLX4, SH3KBP1,
SCPPPQ1, C19orf18, APOBEC4, RUNX3, TM4SF5, GABRA2, PSRC1, CGB3, ASB15, RSPH10B2, EMP1, OR1L8, CSF1R, OR2A25, ATXN10, MYO1G, KLF2, PCDH1, RHOBTB3, TEX35, PRR35, SLPI, COA6, CYP2C19, SAG,
ASB11, FXYD2, BTN3A3, HIGD1B, PTGDR2, BHLHA9, SYT15, THEMIS, ZNF660, RRM2B, CARD6, MEIS1, WNT9B, HTR3C, CELA3B, NTRK1, CABP7, GREM1, PPM1H, TRAM1L1, DNAJB6, P4HA3, GRM3, DPF1, H2BK1,
MAP1LC3C, GPD1, NLGN4X, OTOA, IFRD2, LY96, LMOD3, PLEKHA3, ARHGAP35, UNC45B, PITX1, NWD2, EMC1, EPOP, HMGCS1, SLC31A2, AMER3, TACR2, SACK1G, DSG2, GMFG, LMX1A, TMEM45A, ATP2B3, KLK7,
FGF7, CALCOCO2, NPNT, DUSP9, IL31RA, C1QL3, UCHL1, FAT3, NOTCH4, PDE6A, CYSRT1, ACY3, ZC3H11C, CALML5, OTX1, CCT6A, ALKAL1, PPP3CB, MYL10, PRG4, TEX38, MYBPH, TMEM35A, KCNS1, ADRA2A

Silenced gene: ZNF292
